Set: MeCP2 Hypothalamus Transgenic GSE66871
Species: Mus musculus
Database: Enrichr library RNA-Seq Disease Gene and Drug Signatures from GEO
Study: GSE66871
Set type: genes differentially expressed between conditions of a GEO RNA-seq study
Resource: http://www.ncbi.nlm.nih.gov/geo/

Up-regulated or higher (498):
Cplx2, Lonrf2, Sdc2, Bltp2, Slc8a2, Rnf14, Ssbp4, Cep170b, Atxn7l3, Caprin1, Scg2, Pcdh11x, Hspa8, Grk2, Irf2bpl, Mboat7, Retreg2, Maged2, Plxna1, Serpina3n, Smarcc2, Marcksl1, Ap1s1, Rpl3-ps1, Rangap1,
Prkaca, Ntrk3, Olig1, Psd, Atn1, Gad1, Canx, Hyou1, Apc2, Rpl41, Kif5a, Pcp4l1, Tcf20, Cpe, Atp1b2, Epb41l1, Calb2, Fkbp8, Ncan, Chga, Syp, Sv2a, Reep1, Ca10, Hap1,
Tceal3, Pnma8b, Dctn2, Atp1a2, Cdk5r2, Chl1, Pcdh1, Dpysl3, Kif5c, Bex2, Trank1, Gpm6a, Ipo4, Kif21b, Nfasc, Abr, AW551984, Tmem178b, Kcnq2, Sirpa, Slc6a17, Pygb, Oxt, Grin2d, Hmgcs1,
Hpcal4, Calr, Ppp2r1a, Nedd4, Sv2c, Zfhx2, Chd5, Plcxd2, Gabbr1, Ncam1, Trrap, Tnpo2, Cacnb3, Crmp1, Gpr153, Map6, Zer1, Evi5l, Hdac5, Fkbp1a, Slc6a11, Fads2, Hcn3, Ap2a2, Bcan,
Scamp5, Celsr3, Ank2, Tuba1b, Clip3, Mdga1, Actg1, Fyco1, Pbxip1, Selenow, Ndn, Gpr101, Col11a2, Tubb5, Eef2, Arhgdia, Adgrb2, Chd4, Srrm2, Snap91, Zmym3, Ppp2r2c, Dnmt3a, Tspan7, Prdx2,
Dclk1, Gnao1, Plxna2, Sema4a, Nlgn3, Abca3, Arl8a, Ttyh3, Gpi1, Gria2, Cbarp, Acly, Gpr162, Gfap, Kidins220, Fabp7, Tenm1, Kmt2d, Stmn2, Mapk8ip1, Eef1a2, Ccdc85a, Rasl10b, Adgrg1, Tmem130,
Mpp2, Prkcg, Ttyh1, Marcks, Ptpn5, Kdm6b, Pgap1, Gnb2, Lrp1, Dgkk, Slc25a22, Ap2m1, Syt5, Serinc1, Asrgl1, Noct, Unc80, Celf6, Cluh, Tubb2a, Tcaf1, Arf3, Atp6v0c, Tmsb4x, Kmt2a,
Atp8a1, Rundc3a, Ywhae, Cadm4, Sez6, Ptprf, Pitpnm1, Rtn3, Pld3, Htt, Apoe, Gnai2, Pgm2l1, Rsrp1, Slc4a4, Srgap3, Thra, Lrrc4b, Cacnb1, Arid1a, Megf8, Calm3, Ephb6, Cers4, Plxnb2,
Tmem63b, Hcfc1, Ly6h, Nptxr, Itm2c, Dmtn, Eif5a, Prrc2b, Efnb3, Qki, Ache, Scd1, Arhgap33, Gm42927, Arl6ip1, Wdr6, Maz, Lasp1, Ptprz1, Ncor2, Prrc2a, Fgfr3, Sdc3, Prkar1b, Usp9x,
Ncdn, Dlg4, Ap2a1, Cfl1, Htr2c, Adcyap1, Agrn, Unc13a, Tecr, Vamp2, Tac1, Hsp90b1, Zmiz1, Usp5, Gpr165, Uba1, Chd3, Slc22a17, Astn1, Rpl4, Mapk8ip2, Dbn1, Celf3, Dtx4, Abca2,
Sez6l2, Gm17131, Shank1, Gpr17, Grik5, Avp, Mlf2, Hdac11, Igsf1, Agap2, Enc1, Resp18, Vwa5b2, Cacna1e, Tmem132a, Baiap3, Nnat, Efr3b, Spock2, Mapt, Tmx4, Pianp, Mapk3, Gdf11, Igfbp5,
Plpp3, Gnb1, Maged1, Nf1, Calb1, Sparc, Ptprn, Iqsec3, Nrep, Rnf220, Dnajc5, Plxna3, Nfe2l1, Fasn, Chst1, Vat1l, Irs4, Syt11, Mtss2, Rab6a, L1cam, Ckmt1, Sphkap, Psd2, Hsp90ab1,
Cacna1h, Nopchap1, Vwa5b1, Bmerb1, Fxyd7, Map2, Grin3a, Ids, Ptn, Lhfpl4, Rpl6, Cbx5, Huwe1, Ccni, Mgrn1, Kif1b, Stxbp1, Scd2, Ctxn1, Cacna1b, Cd81, Jph4, Tmem72, Tubb4b, Cltc,
Gabra3, Dnm1, Tbl1x, Actb, Ago2, Aldoc, Mfn2, Tspoap1, Ubc, Cic, Gm15459, Cadm3, Samd14, Cacna1g, Mtch1, Mecp2, Adgrl1, Mmd2, Flot1, Lamp1, Itih3, Mal, Gpm6b, Fads1, Agap3,
Tubb3, Cnih2, Tle5, C2cd2l, Mlc1, Rnd2, Sez6l, Gaa, Elavl3, Mast2, Nbea, Eif4g1, Syngap1, Ddn, Pfkp, Plxnb1, Grb10, Pdzd4, Nsg2, Glud1, Tmbim6, Slc6a9, Tmod2, Ubb, Gabra2,
Kcnj10, Srcin1, Git1, Fam131b, Pcdh17, Nhsl2, Kifc2, Apbb1, Nav1, Stx1a, Aff4, Sgsm1, Gm21092, Prmt2, Tmem47, Pcdhgc3, Pdgfra, Gdi1, Vat1, Tpi1, Celf5, Setd5, Nrxn2, Wdr1, Ap2b1,
Oprk1, Prrc2c, Hspa5, Armcx4, Clstn3, Atp6ap1, Bsn, Ctsd, Bmpr2, Ddr1, Eno2, Dpysl5, Cspg5, Slc12a5, Tuba1a, Kpnb1, Grm2, Pde1b, Penk, Eef1a1, Cmip, Tubb2b, Grina, Scn3b, Nsmf,
Castor2, Nrsn1, Vstm2a, Sptan1, Carmil3, Crip2, Flna, Ptprs, Dctn1, Ndrg2, Zcchc12, Tro, Trp53bp1, Sptbn2, Sst, Caskin1, Cs, Mprip, Timp2, Tuba4a, Ptms, Tenm4, Scg3, Atp1a3, Pnma8a,
Prrt2, Map1b, Csdc2, Bex3, Tnk2, Slc1a2, Rai1, Map1a, Myo5a, Atp2b4, Ckap5, Grik3, Nlgn2, Slc6a1, Lmtk3, Plp1, Pclo, Aplp1, Phldb1, Atp6v0a1, Cntnap1, Slc27a4, Kif1a, Dpysl2, Map4,
Tnrc18, Rtn4, Fxyd6, Vgf, Taok2, Macf1, Slc38a6, Nisch, Gpr37l1, Fam168a, Adcyap1r1, Shisa7, Syngr3, Tubb4a, Camkv, Gja1, Clip2, Gad2, Stmn1, Cst3, mt-Nd2, Gap43, Syn2

Down-regulated or lower (498):
Stum, Minar2, Btbd8, Abca5, Abhd8, Ablim1, AC149090, Acsl3, Adamts2, Adarb1, Adarb2, Adcy1, Add3, Adgrl2, Adipor2, Adora1, Aff3, Agtpbp1, Ahi1, Akap11, Akap12, Amigo2, Amotl1, Ank, Ank1, Ankrd46,
Anks1b, Apba1, Aplp2, Apod, App, Appl2, Arglu1, Arhgap26, Arhgap32, Arhgef3, Asap1, Asic2, Asph, Atp1a1, Atp1b1, Atp2a2, Atp2b1, Atp2b2, Atp5f1a, Atp5f1b, Atp6ap2, Atp6v1a, B3galt1, B3galt5, Bcat1,
Bend6, Bhlhe40, Bhlhe41, Brsk1, Btbd3, Cracd, Cabp7, Cacna2d1, Cacnb2, Cacnb4, Cacng2, Cadm2, Calm1, Caln1, Camk1d, Camk2a, Camk2d, Camk4, Camkk1, Cap2, Ccdc186, Cdc42bpa, Cdh13, Cdk14, Cdk5r1,
Cds1, Cds2, Rnf227, Chgb, Chn1, Chst11, Chst2, Cit, Clasp2, Clmn, Clstn1, Clstn2, Cntn1, Cntn2, Col25a1, Col4a1, Col4a2, Coro6, Cox4i1, Cpne4, Crim1, Csrnp3, Csrp1, Cux2, Cx3cl1,
Cxcl12, Cyfip2, Cyld, Dapk1, Dbp, Ddah1, Ddx24, Ddx5, Disp2, Dlc1, Dlg1, Dlg2, Dnajc6, Dnm3, Dock4, Dock9, Dpp10, Dst, Dync1i1, Dynll2, Efr3a, Eif1ax, Eif5a2, Elmo1, Elmod1,
Emb, Eml1, Enah, Enpp2, Enpp5, Epas1, Epb41l3, Epdr1, Epha4, Eps15, Ero1b, Etnk1, Etnppl, Fads6, Faim2, Fam107a, Fam163b, Fam171b, Fam20b, Fam234b, Fbxo9, Fbxw7, Fez2, Fgf1, Fgf12,
Flnb, Flywch1, Fnbp1, Frrs1l, Fryl, Fth1, Fto, G3bp2, Gabbr2, Gabra1, Gabra4, Gabrd, Gda, Gfra1, Ghitm, Gls, Glul, Mtrnr2l7, Gm28438, Gm29216, Gnal, Gnas, Gng2, Got1, Gprasp1,
Gprasp2, Gprc5b, Gria1, Grin1, Grin2a, Grin2b, Grin2c, Grk3, Grm1, H3f3b, Habp4, Hba-a1, Hba-a2, Hbb-bs, Hdac9, Hivep1, Hlf, Hnrnpa3, Hsp90aa1, Hspa12a, Hspa4l, Id4, Igf1r, Il1rap, Il6st,
Ildr2, Inpp5j, Irs2, Isoc1, Itm2b, Itpr1, Itsn1, Ivns1abp, Jak1, Jmjd1c, Kbtbd11, Kcna1, Kcna2, Kcnab2, Kcnc1, Kcnc2, Kcnh7, Kcnj9, Kif21a, Kif26b, Kitl, Lars2, Ldhb, Lgi3, Lmo7,
Lpgat1, Lrp1b, Lrrc8b, Lrrtm1, Lrrtm2, Lsamp, Luzp1, Lynx1, Lypd1, Mag, Magee1, Magi1, Map7, Map7d2, Mapk10, Mast4, Mb21d2, Mbnl2, Mbp, Mdh1, Mef2c, Megf9, Mgll, Micu1, Mobp,
Mpdz, Mpped1, mt-Atp6, mt-Co1, mt-Co2, mt-Co3, mt-Cytb, mt-Nd1, mt-Nd4, mt-Nd5, mt-Nd6, Mt1, Mt2, Mturn, Mtus1, Mycbp2, Myh10, Myo1b, Myrip, Nacc2, Nalf1, Nap1l2, Nap1l5, Napb, Napepld,
Nars1, Ncald, Nceh1, Ndrg4, Nebl, Necab2, Nedd4l, Nefl, Negr1, Nell2, Nmnat2, Nos1, Nos1ap, Nptn, Nr1d2, Ca2, Nrip3, Nrn1, Nsf, Nt5dc3, Ntm, Ntng1, Nudt4, Ociad1, Ogfrl1,
Ogt, Olfm1, Omg, Osbpl1a, Osbpl3, Oxr1, Pacsin1, Pacsin2, Padi2, Pak1, Pakap, Pam, Parva, Patj, Pbx1, Pcdh9, Pcmtd1, Pcp4, Pcsk1n, Pcx, Pde7b, Pdp1, Pdzd8, Peak1,
Peg10, Pex5l, Pfkm, Phactr1, Phactr2, Phf24, Phip, Pja2, Pkp4, Pla2g7, Plagl1, Plcb1, Plcb4, Plch2, Plekha5, Plekhg1, Ppm1e, Ppm1l, Ppp1r2, Ppp1r9a, Ppp3ca, Prepl, Prickle1, Prkacb, Prkca,
Prkcb, Prkcd, Prkce, Prune2, Psd3, Ptgds, Ptpn3, Ptpn4, Ptprm, Ptprn2, Pygm, Rab11fip4, Rab11fip5, Rab37, Rab3c, Ramp3, Rap1gap, Rap1gds1, Rapgef2, Rapgef4, Rasgef1b, Rasgrp1, Rassf3, Rassf8, Rbfox1,
Rbms3, Rcan2, Reps2, Retreg1, Rgs16, Rgs4, Rgs6, Rgs7bp, Rgs8, Rims3, Rmnd5a, Robo2, Rock2, Rora, Rps6ka2, Rreb1, Rsrc1, Rtn1, Ryr2, Ryr3, Sacs, Scarb2, Scg5, Scn1a, Scn1b,
Scn4b, Scn8a, Scrn1, Scube1, Sdf4, Secisbp2l, Sel1l3, Sema5a, Sema7a, Setd7, Sh3gl2, Shank3, Shox2, Sipa1l1, Sipa1l2, Slc1a1, Slc24a2, Slc25a3, Slc25a37, Slc25a4, Slc2a13, Slc38a1, Slc38a2, Slc4a10, Smim13,
Snap25, Snhg11, Snph, Snrpn, Sod1, Sorbs2, Sorl1, Sort1, Sparcl1, Specc1, Spock1, Sptb, Sptbn1, Srsf5, St3gal5, St6galnac5, Sult4a1, Sv2b, Syne1, Synj2, Synm, Synpo2, Syt2, Syt7, Syt9,
Tafa2, Tafa5, Tanc1, Tbc1d30, Tbc1d9b, Tcf4, Tcf7l2, Tenm2, Tenm3, Tex2, Tfrc, Thy1, Tiam1, Tlcd4, Tln2, Tmem65, Tnks, Tpd52, Trak1, Trf, Trim2, Tshz2, Tspan5, Tspyl4, Ttc3,
Ttc39b, Ttc7b, Ttll7, Tunar, Ubl3, Uchl1, Uhmk1, Utrn, Vamp1, Vezt, Vps13c, Vsnl1, Wdfy3, Whrn, Wwc2, Ywhag, Ywhah, Zbtb4, Zfp365, Zic1, Zmat4, Zranb2, Zwint
